# MYC OE U2OS HUMAN GSE66789 RNASEQ DOWN

Organism: Homo sapiens
Source: ChEA3 benchmark signatures
Content: genes that go down after a single transcription factor is knocked out, knocked down or overexpressed (GEO study)

Genes (383):
ABCB1, ACACA, ACLY, ACTG1, ADRM1, ADSL, AGO1, AHCTF1, AHCY, AK2, AKR1B1, ALDOA, AP1M2, ARFGAP3, ARL6IP4, ASNS, ATF4, ATP5F1A, ATP5F1B, ATP5F1C, ATP5F1E, ATP5MC3, ATP5PB, ATP5PO, B4GALT2,
BAZ1A, BCAP31, BCL2L1, BLTP2, BOP1, BTN3A3, CAV1, CAVIN1, CCT2, CCT3, CCT4, CCT5, CCT6A, CCT7, CCT8, CDC20, CDC37, CDC42, CDK4, CEBPZ, CFL1, CHCHD2, CHORDC1, CIAO1, CLIC1,
CLU, COTL1, COX7C, COXFA4, CSDC2, CSDE1, CSE1L, CT45A1, CT45A3, CYC1, CYCS, CYP51A1, DDB1, DDIT4, DDX1, DDX18, DDX21, DDX54, DHCR24, DHCR7, DHX37, DKC1, DNAJC2, DNTTIP2, DRAP1,
DSTN, EEF1A1, EEF1A2, EEF1B2, EEF1D, EEF1G, EEF2, EIF3B, EIF3C, EIF3CL, EIF3I, EIF3M, EIF4G2, EIF4H, EIF5A, EIF5B, ENO1, FABP5P11, FARSA, FAU, FBL, FDFT1, FKBP4, FOXM1, FTH1,
FTL, FTSJ3, G3BP2, GAPDH, GDI2, GFUS, GHITM, GLO1, GNL2, GOLGA4, GPS1, GPX4, GSTP1, H2AZ1, HDGF, HDLBP, HINT1, HMGA1, HMGB1, HMGCS1, HMGN2, HNRNPC, HSP90AA1, HSP90AB1, HSPA1A,
HSPA1B, HSPA4, HSPA8, HSPD1, HSPE1, HSPH1, IARS1, IL32, ILF2, IMPDH2, INTS13, IPO11, IPO5, IRAK1, JPT2, KARS1, KIAA0930, KIF1C, KPNB1, KRT80, KRT81, LAS1L, LDHA, LDHB, LMNB2,
LONP1, LPCAT1, LRPPRC, LTN1, MAF1, MAGEA4, MARS1, MDH2, MFN2, MLF1, MRPL12, MRPL3, MRPL4, MRPS16, MRPS23, MT-ATP6, MT-CO2, MT-CO3, MT-ND3, MTCH1, MTREX, MTRNR2L1, MTRNR2L12, MTRNR2L8, MVD,
MYBL2, NDUFB9, NDUFS5, NDUFV1, NES, NHP2, NME1-NME2, NME2, NOC2L, NOC3L, NOL6, NOL8, NPM1, NRBP1, NSMF, NUCLEOLIN, NUP155, OAZ1, OTUD6B, PA2G4, PABPC1, PAICS, PCLAF, PDCD2, PEA15,
PEG3, PES1, PGAM4, PGD, PGK1, PHB1, PHB2, POLD2, POLR3G, PPA1, PPIA, PPIB, PPP1R14B, PRDX1, PRELID1, PRMT1, PRPF19, PRPF40A, PSMA1, PSMA2, PSMA4, PSMA5, PSMA6, PSMC3, PSMD14,
PSMD3, PSMD4, PTK2, PTMA, PTPN18, PTPRF, PUF60, PYCR1, RABL6, RACK1, RAN, RANBP2, RANGAP1, RB1CC1, RCC1, RHOA, RHOB, RIC8A, RMRP, RPL11, RPL12, RPL13A, RPL14, RPL15, RPL17,
RPL18, RPL18A, RPL19, RPL21, RPL22, RPL23, RPL26, RPL27, RPL27A, RPL28, RPL29, RPL30, RPL31, RPL32, RPL34, RPL35, RPL35A, RPL37, RPL37A, RPL38, RPL39, RPL4, RPL5, RPL6, RPL7,
RPL7A, RPL7L1, RPL8, RPL9P8, RPLP0, RPLP1, RPLP2, RPS10, RPS11, RPS13, RPS14, RPS15, RPS15A, RPS16, RPS17, RPS18, RPS19, RPS2, RPS20, RPS21, RPS23, RPS24, RPS25, RPS26, RPS27,
RPS27A, RPS29, RPS2P5, RPS3, RPS3A, RPS4X, RPS5, RPS6, RPS7, RPS8, RPS9, RPSA, RRM2, RRP12, RRP7A, RRP9, RSL24D1, RUVBL2, S100A10, S100A9, SARS2, SCRIB, SEPTIN9, SERBP1, SHMT2,
SLC25A39, SLC25A5, SLIRP, SND1, SNRNP200, SNRPG, SNX17, SOD1, SOD2, SPPL2B, SQLE, SRP72, SRPK1, SSRP1, ST13, STIP1, STOML2, SUB1, TAGLN2, TARS1, TASOR2, TCP1, TFRC, THOC5, THOP1,
TMSB10, TNPO1, TOMM5, TPI1, TPM2, TPM3, TRAF1, TRIM25, TSPO, TTLL12, TUBA3C, TUBB2B, TXNRD1, TYMS, UBA52, UBB, UBC, UQCRH, UQCRQ, USP15, USP46, UTP20, VARS1, WDR36, WDR43,
WDR46, XRCC5, YBX1, YKT6, YWHAG, YWHAQ, ZHX1, ZNF598
